Gene set: CPC006 CORL23 6H-narciclasine-10.0
Species: Homo sapiens
Database: Enrichr library LINCS L1000 Chem Pert
Set type: genes differentially expressed after treatment with a drug or compound
Resource: https://clue.io/

Up-regulated or higher (153):
AASS, ABLIM1, ADAMTS7, ADCYAP1, ADRA2A, AGO2, AK2, AKR1B1, ANKRD10, AP2S1, APOOL, AQP1, ARHGAP33, ARHGAP35, ARID5B, ARL6IP1, ART1, ARTN, ATOSB, ATP11A, ATP1A1, ATP1B2, ATP2B3, ATXN10, BAP1,
BCLAF1, BCR, BIRC5, C11orf71, C1orf116, C6orf62, CA4, CACNG4, CACNG5, CALM1, CALU, CAPN10, CARMIL1, CCDC59, CCL25, CCND2, CD44, CDC20, CDC27, CDK10, CDKN1C, CEP104, CEP83, CERS4, CETN1,
CFH, CGGBP1, CHD8, CKAP4, CLCNKB, CLDN7, COL6A1, COMMD10, COPZ2, CST8, DCAF11, DGCR11, DHRS7, DNAAF2, DPM2, DR1, DSG2, DTNA, DUSP10, DUSP5, DYRK1B, DYRK2, ECH1, EDA, EGF,
EHD2, EI24, EIF1AX, EIF4E, ELF5, EMC7, EN1, ERAP1, EZH2, FAIM, FAM149B1, FAM174C, FGFR2, FMO2, FN1, FRY, FZD3, GALNS, GGA2, GLP2R, GPR107, GREM2, GYG2, H2BC4, HDAC6,
HEMK1, HNF1A, HNF4G, HNRNPAB, HOMER2, HYMAI, IGFBP1, IGFBP2, INKA2, JPT2, KLRC3, LAP3, LOXL3, MPC2, MYOZ2, NABP1, NFIB, NPM1, ODR4, OSGIN1, P4HA2, PDIA6, PHKB, PKP3, PNP,
PPIL2, PRCP, PRKAG2, PSIP1, PSMA2, PWP1, RAD50, RAD51C, RBM6, REG1CP, RHOV, RNF167, RNGTT, SHTN1, SMC1A, SMYD3, SUB1, SZRD1, TAF1A, TAF1D, TCP10L3, TGFB1, UBE2C, UBQLN2, UGGT1,
UTP14A, XBP1, ZNF91

Down-regulated or lower (105):
- ABR (ABR activator of RhoGEF and GTPase)
- ACAA1 (acetyl-CoA acyltransferase 1)
- ADAM17 (ADAM metallopeptidase domain 17)
- AKAP13 (A-kinase anchoring protein 13)
- ALDH9A1 (aldehyde dehydrogenase 9 family member A1)
- ALDOA (aldolase, fructose-bisphosphate A)
- AMACR (alpha-methylacyl-CoA racemase)
- AOX1 (aldehyde oxidase 1)
- ARHGAP25 (Rho GTPase activating protein 25)
- ASB4 (ankyrin repeat and SOCS box containing 4)
- ASPN (asporin)
- ATP2C1 (ATPase secretory pathway Ca2+ transporting 1)
- ATXN7L1 (ataxin 7 like 1)
- BHLHE40 (basic helix-loop-helix family member e40)
- BLNK (B cell linker)
- BLOC1S1 (biogenesis of lysosomal organelles complex 1 subunit 1)
- CAD (carbamoyl-phosphate synthetase 2, aspartate transcarbamylase, and dihydroorotase)
- CASP3 (caspase 3)
- CD33 (CD33 molecule)
- CD7 (CD7 molecule)
- CENPC (centromere protein C)
- CETN3 (centrin 3)
- CLEC1B (C-type lectin domain family 1 member B)
- COPB2 (coat protein complex I subunit beta 2)
- CPNE6 (copine 6)
- CRISP3 (cysteine rich secretory protein 3)
- CRK (CRK proto-oncogene, adaptor protein)
- CRY2 (cryptochrome circadian regulator 2)
- DDX19A (DEAD-box helicase 19A)
- EDA2R (ectodysplasin A2 receptor)
- EIF1 (eukaryotic translation initiation factor 1)
- EML3 (EMAP like 3)
- EPB41L1 (erythrocyte membrane protein band 4.1 like 1)
- ERC2 (ELKS/RAB6-interacting/CAST family member 2)
- FBXO11 (F-box protein 11)
- FRMPD4 (FERM and PDZ domain containing 4)
- GABRR2 (gamma-aminobutyric acid type A receptor subunit rho2)
- GRK2 (G protein-coupled receptor kinase 2)
- HESX1 (HESX homeobox 1)
- IGHM (immunoglobulin heavy constant mu)
- IL16 (interleukin 16)
- IL6 (interleukin 6)
- IMPG2 (interphotoreceptor matrix proteoglycan 2)
- IQSEC3 (IQ motif and Sec7 domain ArfGEF 3)
- JMJD7 (jumonji domain containing 7)
- KAZN (kazrin, periplakin interacting protein)
- KCNH1 (potassium voltage-gated channel subfamily H member 1)
- LPGAT1 (lysophosphatidylglycerol acyltransferase 1)
- MAGOHB (mago homolog B, exon junction complex subunit)
- MSH6 (mutS homolog 6)
- NPEPL1 (aminopeptidase like 1)
- NQO2 (N-ribosyldihydronicotinamide:quinone dehydrogenase 2)
- OR10J1 (olfactory receptor family 10 subfamily J member 1)
- PDE4DIP (phosphodiesterase 4D interacting protein)
- PKLR (pyruvate kinase L/R)
- PLP1 (proteolipid protein 1)
- PLS3 (plastin 3)
- PLSCR2 (phospholipid scramblase 2)
- PLXDC1 (plexin domain containing 1)
- PLXNA1 (plexin A1)
- PLXNB1 (plexin B1)
- PODXL (podocalyxin like)
- PPP1R14B (protein phosphatase 1 regulatory inhibitor subunit 14B)
- PRR16 (proline rich 16)
- PTPRK (protein tyrosine phosphatase receptor type K)
- REEP4 (receptor accessory protein 4)
- RFPL2 (ret finger protein like 2)
- RFX1 (regulatory factor X1)
- RGS5 (regulator of G protein signaling 5)
- RIMS2 (regulating synaptic membrane exocytosis 2)
- RNMT (RNA guanine-7 methyltransferase)
- RPA1 (replication protein A1)
- RPL18 (ribosomal protein L18)
- RPL39L (ribosomal protein L39 like)
- RREB1 (ras responsive element binding protein 1)
- RUVBL1 (RuvB like AAA ATPase 1)
- SERPINB13 (serpin family B member 13)
- SIKE1 (suppressor of IKBKE 1)
- SLC22A1 (solute carrier family 22 member 1)
- SLC29A1 (solute carrier family 29 member 1 (Augustine blood group))
- SLC38A6 (solute carrier family 38 member 6)
- SLC3A2 (solute carrier family 3 member 2)
- SLF2 (SMC5/6 complex localization factor 2)
- SOX11 (SRY-box transcription factor 11)
- SPICE1 (spindle and centriole associated protein 1)
- SPINK2 (serine peptidase inhibitor Kazal type 2)
- SPN (sialophorin)
- SPPL2B (signal peptide peptidase like 2B)
- SSTR3 (somatostatin receptor 3)
- STAT3 (signal transducer and activator of transcription 3)
- TALDO1 (transaldolase 1)
- TANC2 (tetratricopeptide repeat, ankyrin repeat and coiled-coil containing 2)
- TAPBPL (TAP binding protein like)
- TDRD3 (tudor domain containing 3)
- WSB1 (WD repeat and SOCS box containing 1)
- ZNF783 (zinc finger protein 783)
- ZNF787 (zinc finger protein 787)
- ZNF79 (zinc finger protein 79)
- ZNHIT2 (zinc finger HIT-type containing 2)
- ZNHIT3 (zinc finger HIT-type containing 3)
- ZNHIT6 (zinc finger HIT-type containing 6)
- ZSCAN12 (zinc finger and SCAN domain containing 12)
- ZSCAN16 (zinc finger and SCAN domain containing 16)
- ZYX (zyxin)
- ZZEF1 (zinc finger ZZ-type and EF-hand domain containing 1)
